TRIML2
Homo sapiens, Harmonizome dataset CM4AI KOLF21J CRISPRi Gene Perturbation Atlas

tripartite motif family-like 2. This gene encodes a member of the tri-partite motif (TRIM) family of proteins. This protein may be regulated by the tumor suppressor p53 and may regulate p53 through the enhancement of p53 SUMOylation. Alternative splicing results in multiple transcript variants. [provided by RefSeq, Dec 2014] (NCBI Entrez Gene Database, 205860)

Set type: gene perturbation
Association: gene-gene perturbation associations by differential expression of gene A following perturbation of gene B
Measurement: gene expression by RNA-seq

Increased expression (236):
HLX, ADRB2, TSGA13, FOXA2, ZNF467, SERPINE1, PGBDF, SLC4A9, CASP5, OR10A4, OR10A2, EGFL6, JUND, HRH4, ENPP7, INHBC, CLEC12A, DNAJC5G, SLC5A8, ROBO4, SLC46A3, IGFL2, BSND, OLIG3, GPR22,
SPINK14, B3GNT8, BHMT2, PRDM12, RASSF6, SULT6B1, RSPH1, CSNK2A3, LOC105378220, THEMIS, LONRF3, LRRIQ4, HPGD, TDRD9, EDDM3A, RGPD4, KCNE4, CRIP1, MX1, PCGF1, C8orf74, CCDC38, SLC22A9, CIROZ, GBP3,
FRG2C, MLN, PLCZ1, NHLH1, OR7D2, NDP, BEST3, PABPC1L2B, PGA5, SPATS1, NECTIN4, TMT1B, H2BK1, INSYN1, SRARP, MINDY4B, IHO1, TMEM225B, H2BW1, CFAP157, MINAR2, GTSF1, RGS21, GAPDHS, VSX2,
MAGEB3, LTBP2, CFAP99, PCDHA3, RS1, DNAI2, SLC22A16, SYCP1, KCNG4, UROC1, GLIPR1L2, EXOC3L1, SLC12A3, RANBP2, PGC, MYH13, TLR4, DMBX1, GOLGA7B, CYP3A7, AKAP17A, CLEC4D, SOWAHA, CCDC154, TFAP2A,
IBSP, TTBK2, TRMT2B, KCNC2, EDN1, BCL2L15, TSPAN32, IER5L, GLOD5, LDLRAD2, MC5R, SUN3, ACKR2, FITM1, TSPYL6, HAMP, B4GALNT1, ALDH3B1, CPA2, ADAM2, SLC32A1, OR9H1, UGT2B15, ADAMDEC1, C2CD4B,
CXCR4, EVPLL, LMOD3, GRIN3A, RSPH10B2, DQX1, CERKL, KLK6, IL9R, POTEI, KCNA5, GPRC6A, GALNTL5, PADI6, TEX29, GCSAML, GPR179, CEACAM21, LPA, MC4R, CD226, GALNT5, NLRP7, PASD1, TGM1,
NNMT, MLC1, ACSM5, RERGL, MAGEB17, DYNC1I2, EMCN, CHAD, GBX1, SFTA2, SMCO1, RTN4RL1, FAM161B, PTPRE, STX7, CDH9, IRF9, APLN, ARSI, SCAMP2, LLGL2, RNF126, CCDC107, PROM2, TPT1,
CHRNB1, OPN1SW, CEP295, CUTC, MGAM, ATXN10, UNK, PRDX6, TAC4, UFC1, BRK1, MARCHF10, ZNF605, SV2B, CBX4, CLCN6, GDAP1L1, CRELD2, STAT5A, NOTCH2NLC, BLTP3B, ETFB, NSMCE3, CNPPD1, RPL37A,
CTPS2, RPL41, EIF4A2, ZNF442, MAP4K3, PLEKHG3, NAB2, BAG6, DHRS12, IQSEC2, FBLN1, LTBP3, BROX, ZNF723, ADGRA3, ZNF146, KLHL3, COX7A2, RNF14, SEL1L, PTPN23, DMAC2, SAT1, TRAPPC2L, UST,
TRO, IGF2R, DHRS3, GPN2, CRTC1, SIMC1, ADAM32, EXOC3, NEMP2, ZNF621, CTSL

Decreased expression (131):
CFAP161, RASSF5, PNPLA5, KCNK10, LIME1, MYCT1, AP4E1, HTR1A, IFI16, SIPA1L3, ACHE, ZNF816, HGH1, CDHR1, SETD1B, PLS3, SLC43A1, MCOLN2, TTLL6, SREBF1, GPAT3, A4GALT, CC2D1A, IL17RE, PNO1,
RAD17, ZSCAN22, SF3B5, PROX1, BFSP1, ZNF34, ZFP42, TSNARE1, ENO3, DNAH11, SLC8A2, KDM6A, PLGRKT, BAG5, VIPR1, EFHB, CALY, SRGAP2, TRMT10C, SRRM5, HEMK1, RAB25, PKD2L1, MROH5, MYOCOS,
LOC122539214, ZFP57, GUCY2F, ADGRG3, CYB561D1, OR2A1, FRMD1, TMEM171, LRRC56, IRF4, OSGIN1, LCAT, SNAP25, AP3B1, CORO1A, MOGAT3, ZFP92, EIF3CL, PLAC8, SLC9B2, ALDH1L1, COL11A2, CCDC50, DACT3, CFAP61,
SFRP4, KLK11, TMEM139, OLFML1, ZNF497, GALNT9, CHRNB2, SHISA3, RNF39, FAM181B, ZPBP, WNK4, LGALS14, BMP3, ZNF628, CFAP91, BTBD2, CPSF7, TMED7, PLIN3, UTP18, FAM241B, SPATA21, CBR4, PCBP3,
ART3, ZNF354C, TMEM132B, CCN1, TEAD3, ASAH1, HMGN4, KLHL12, IFIT5, PTTG1IP, TLK1, ZNF404, OR2F1, MFSD8, ZNF510, RRP8, TTC39B, PDE4DIP, PCMTD1, NFE2L3, BABAM2, MYO15B, RARG, EIF4EBP3, PPP1R9A,
HACL1, TNFAIP1, SLC30A8, QTRT2, SERINC5, TIMM9
